metronidazole-4023
Homo sapiens, Harmonizome dataset CMAP Signatures of Differentially Expressed Genes for Small Molecules

Set type: small molecule perturbation
Association: gene-small molecule associations by differential expression of gene following small molecule perturbation
Measurement: gene expression by microarray

Increased expression (98):
- AAGAB (alpha and gamma adaptin binding protein)
- ABCA2 (ATP binding cassette subfamily A member 2)
- ACSM3 (acyl-CoA synthetase medium chain family member 3)
- ADCK2 (aarF domain containing kinase 2)
- ADD2 (adducin 2)
- ADPRH (ADP-ribosylarginine hydrolase)
- AKAP5 (A-kinase anchoring protein 5)
- ARHGAP33 (Rho GTPase activating protein 33)
- BCL2L11 (BCL2 like 11)
- C22orf31 (chromosome 22 open reading frame 31)
- CASP10 (caspase 10)
- CDH6 (cadherin 6)
- CDK13 (cyclin dependent kinase 13)
- CDY1 (chromodomain Y-linked 1)
- CES3 (carboxylesterase 3)
- CFAP68 (cilia and flagella associated protein 68)
- CHM (CHM Rab escort protein)
- CHRNA9 (cholinergic receptor nicotinic alpha 9 subunit)
- CLBA1 (clathrin binding box of aftiphilin containing 1)
- CLCA2 (chloride channel accessory 2)
- COL1A2 (collagen type I alpha 2 chain)
- CREBZF (CREB/ATF bZIP transcription factor)
- CST1 (cystatin SN)
- CXCL5 (C-X-C motif chemokine ligand 5)
- CYP2E1 (cytochrome P450 family 2 subfamily E member 1)
- DBNDD1 (dysbindin domain containing 1)
- DGCR5 (DiGeorge syndrome critical region gene 5)
- DHRS7 (dehydrogenase/reductase 7)
- DTNA (dystrobrevin alpha)
- EDNRA (endothelin receptor type A)
- EPS8L1 (EPS8 signaling adaptor L1)
- ERG28 (ergosterol biosynthesis 28 homolog)
- FAS (Fas cell surface death receptor)
- FASTKD4 (FASTK mitochondrial RNA regulator 4)
- FGFR4 (fibroblast growth factor receptor 4)
- FOS (Fos proto-oncogene, AP-1 transcription factor subunit)
- FRMD4B (FERM domain containing 4B)
- GGT1 (gamma-glutamyltransferase 1)
- GPATCH4 (G-patch domain containing 4 (gene/pseudogene))
- H2BC13 (H2B clustered histone 13)
- HBS1L (HBS1 like translational GTPase)
- HEG1 (heart development protein with EGF like domains 1)
- HSP90B1 (heat shock protein 90 beta family member 1)
- HTR4 (5-hydroxytryptamine receptor 4)
- HTR7 (5-hydroxytryptamine receptor 7)
- ICA1 (islet cell autoantigen 1)
- IHH (Indian hedgehog signaling molecule)
- KIR2DL3 (killer cell immunoglobulin like receptor, two Ig domains and long cytoplasmic tail 3)
- KRT7 (keratin 7)
- LEF1 (lymphoid enhancer binding factor 1)
- LOXL3 (lysyl oxidase like 3)
- LRIG1 (leucine rich repeats and immunoglobulin like domains 1)
- MEP1B (meprin A subunit beta)
- N4BP2L1 (NEDD4 binding protein 2 like 1)
- NEU3 (neuraminidase 3)
- NOTCH3 (notch receptor 3)
- NOX1 (NADPH oxidase 1)
- NRN1 (neuritin 1)
- NSUN6 (NOP2/Sun RNA methyltransferase 6)
- OCM2 (oncomodulin 2)
- OMD (osteomodulin)
- OPA3 (outer mitochondrial membrane lipid metabolism regulator OPA3)
- PAPPA2 (pappalysin 2)
- PARP6 (poly(ADP-ribose) polymerase family member 6)
- PASK (PAS domain containing serine/threonine kinase)
- PDE11A (phosphodiesterase 11A)
- PDGFA (platelet derived growth factor subunit A)
- PHLDB1 (pleckstrin homology like domain family B member 1)
- PHTF2 (putative homeodomain transcription factor 2)
- PRG3 (proteoglycan 3, pro eosinophil major basic protein 2)
- PRIM2 (DNA primase subunit 2)
- PSD4 (pleckstrin and Sec7 domain containing 4)
- RAB33A (RAB33A, member RAS oncogene family)
- RETREG1 (reticulophagy regulator 1)
- RFC1 (replication factor C subunit 1)
- RHO (rhodopsin)
- RNF39 (ring finger protein 39)
- RUBCNL (rubicon like autophagy enhancer)
- SAMD4A (sterile alpha motif domain containing 4A)
- SCGB1A1 (secretoglobin family 1A member 1)
- SERPINB3 (serpin family B member 3)
- SGSM3 (small G protein signaling modulator 3)
- SLC2A1 (solute carrier family 2 member 1)
- SLC3A1 (solute carrier family 3 member 1)
- SRSF5 (serine and arginine rich splicing factor 5)
- SULF1 (sulfatase 1)
- SYCP2 (synaptonemal complex protein 2)
- TADA2A (transcriptional adaptor 2A)
- TAS2R16 (taste 2 receptor member 16)
- TCEAL2 (transcription elongation factor A like 2)
- THBD (thrombomodulin)
- TIMM50 (translocase of inner mitochondrial membrane 50)
- TPH1 (tryptophan hydroxylase 1)
- TSPAN9 (tetraspanin 9)
- VAMP1 (vesicle associated membrane protein 1)
- VAMP2 (vesicle associated membrane protein 2)
- WIPI2 (WD repeat domain, phosphoinositide interacting 2)
- XYLB (xylulokinase)

Decreased expression (97):
PLEKHM2, POLH, OBSCN, SLC22A14, FRS2, CD79B, FKBP5, FBXL7, FLCN, DGCR5, GRM4, SIRAL2, PAK3, NT5M, CHAC1, B9D2, TPRA1, HSF2BP, LY6D, GIT1, RAPGEFL1, CNNM4, NSD1, SMARCD3, USP5,
NCS1, MNMIP1, CWF19L1, SLAMF7, PLD3, POLL, GREB1L, ALS2CL, FCGRT, SPATA1, EPN1, AGMAT, IL12RB1, EXOC6B, POM121, LMTK1, SCD5, RPRM, SH2D2A, ZBTB22, RUSC2, EYA3, LOC390998, ITPKA, CHPF,
PSORS1C1, EXO5, DDN, ERN2, CRMP1, SUN2, MRNIP, SSTR4, PDE8B, CLDN15, R3HCC1L, RNF126P1, TNFSF15, CA9, CHI3L2, ARC, PRR7, GUCY1A2, SCAI, ZNF37BP, ITGB7, AXIN1, MYLK, DEAF1, CNGB3,
TAB1, WDR4, MAP3K7CL, ABCA7, ELSPBP1, H1-3, CCT6B, CNNM1, ZNF528, HDAC7, FAM50B, CCNJL, CCDC71, CISH, RSPH14, WFDC2, S100A3, GUSBP3, GNA14, TIMP4, MYO1E, HERC3
